Set: AQ-390/43364023
Species: Homo sapiens
Database: Enrichr library Proteomics Drug Atlas 2023
Set type: proteins whose abundance changes after treatment with a compound
Resource: https://www.nature.com/articles/s41587-022-01539-0

Up-regulated or higher (145):
ABCA13, ABCC10, ABHD3, ACSL6, ACTN4, AGPAT2, AKAP6, ALG6, ALK, AP1S2, ARHGAP44, ARHGEF19, ARL13B, ARPIN, BBS10, BLOC1S5, C2CD2L, CBR3, CBX7, CDC25B, CHSY3, CLIC6, CNST, CNTLN, COPS4,
CPEB4, CPN1, DERPC, DMAC2L, DNAH12, DOCK3, DTD1, DUS4L, E4F1, EEPD1, ELK3, EMC10, ENTPD7, EPDR1, ERO1B, EYS, FAM171B, FBRS, FGFRL1, FIZ1, FMNL3, FN1, FOXRED2, GNB5, GPATCH2L,
GPR161, GPRASP2, H3C1, HDDC3, HFE, HGFAC, HOXA9, HSH2D, HSPH1, HTD2, IDUA, IER3IP1, IGFN1, IKBKG, IRAK2, KCTD18, KIF26A, KLHL20, KMT2C, KNDC1, LAMA5, LMO4, LSM5, LTBP3, MACROD1,
MECR, METAP2, MFSD6, MRPS18C, MT1X, MYH6, MYO15B, NIPA1, NKX2-8, OAF, OPA3, OSBPL1A, PIGX, PIM1, PJA1, PLAU, PLEKHG4, PLEKHG5, PLXNB1, PRG4, PTPDC1, PWWP2A, PXYLP1, R3HDM4, RAET1G,
RFNG, RGP1, RNFT2, ROGDI, RPGRIP1L, SATB2, SEC22A, SESN2, SHLD2, SIGIRR, SLC25A40, SLC30A3, SMAD3, SPEG, SQSTM1, SUPT7L, TBC1D16, TC2N, TFPI, TLE1, TMC6, TMCC1, TMEM242, TMEM64, TMPO,
TNFRSF1A, TNS2, TNXB, TRMT2B, TROAP, TUB, UPRT, VWA5A, WNT16, YWHAZ, ZBTB3, ZC3HAV1, ZFP90, ZNF37A, ZNF445, ZNF624, ZNF761, ZNF808, ZSCAN25, ZYG11B

Down-regulated or lower (148):
- S100A5 (S100 calcium binding protein A5)
- ART5 (ADP-ribosyltransferase 5)
- PARPBP (PARP1 binding protein)
- STK17B (serine/threonine kinase 17b)
- HNRNPU (heterogeneous nuclear ribonucleoprotein U)
- ARG2 (arginase 2)
- CTHRC1 (collagen triple helix repeat containing 1)
- SLC27A3 (solute carrier family 27 member 3)
- SELENOT (selenoprotein T)
- PIGL (phosphatidylinositol glycan anchor biosynthesis class L)
- LRRCC1 (leucine rich repeat and coiled-coil centrosomal protein 1)
- HERC6 (HECT and RLD domain containing E3 ubiquitin protein ligase family member 6)
- LINGO1 (leucine rich repeat and Ig domain containing 1)
- NHLRC3 (NHL repeat containing 3)
- SH2B3 (SH2B adaptor protein 3)
- LGALSL (galectin like)
- SUPT3H (SPT3 homolog, SAGA and STAGA complex component)
- MAP2K5 (mitogen-activated protein kinase kinase 5)
- TRAFD1 (TRAF-type zinc finger domain containing 1)
- HPCAL4 (hippocalcin like 4)
- PPIA (peptidylprolyl isomerase A)
- KMT2B (lysine methyltransferase 2B)
- CCDC57 (coiled-coil domain containing 57)
- SPSB3 (splA/ryanodine receptor domain and SOCS box containing 3)
- PREX1 (phosphatidylinositol-3,4,5-trisphosphate dependent Rac exchange factor 1)
- ODC1 (ornithine decarboxylase 1)
- MRPL50 (mitochondrial ribosomal protein L50)
- PIP (prolactin induced protein)
- ZMYM6 (zinc finger MYM-type containing 6)
- NEK4 (NIMA related kinase 4)
- RPL30 (ribosomal protein L30)
- KIAA0753 (KIAA0753)
- MNT (MAX network transcriptional repressor)
- CAPZB (capping actin protein of muscle Z-line subunit beta)
- FKBP1A (FKBP prolyl isomerase 1A)
- NPHP1 (nephrocystin 1)
- CDC26 (cell division cycle 26)
- MICB (MHC class I polypeptide-related sequence B)
- ZNF304 (zinc finger protein 304)
- SLC25A26 (solute carrier family 25 member 26)
- CAP1 (cyclase associated actin cytoskeleton regulatory protein 1)
- FKBP2 (FKBP prolyl isomerase 2)
- SLC39A4 (solute carrier family 39 member 4)
- TIMP3 (TIMP metallopeptidase inhibitor 3)
- HPS1 (HPS1 biogenesis of lysosomal organelles complex 3 subunit 1)
- RGN (regucalcin)
- RNF135 (ring finger protein 135)
- RUNX2 (RUNX family transcription factor 2)
- ATE1 (arginyltransferase 1)
- RGPD8 (RANBP2 like and GRIP domain containing 8)
- FRMPD3 (FERM and PDZ domain containing 3)
- ZDHHC18 (zDHHC palmitoyltransferase 18)
- RPL36A (ribosomal protein L36a)
- GUCD1 (guanylyl cyclase domain containing 1)
- NENF (neudesin neurotrophic factor)
- CEP68 (centrosomal protein 68)
- BDNF (brain derived neurotrophic factor)
- VAV1 (vav guanine nucleotide exchange factor 1)
- B2M (beta-2-microglobulin)
- H3-3A (H3.3 histone A)
- KITLG (KIT ligand)
- DOP1A (DOP1 leucine zipper like protein A)
- ARL5A (ARF like GTPase 5A)
- SOX4 (SRY-box transcription factor 4)
- RASSF3 (Ras association domain family member 3)
- ALPK3 (alpha kinase 3)
- ZCCHC14 (zinc finger CCHC-type containing 14)
- PRR36 (proline rich 36)
- DENND3 (DENN domain containing 3)
- SRXN1 (sulfiredoxin 1)
- CASP10 (caspase 10)
- NDFIP1 (Nedd4 family interacting protein 1)
- ATP6V1F (ATPase H+ transporting V1 subunit F)
- RNF17 (ring finger protein 17)
- RAD51B (RAD51 paralog B)
- CCDC110 (coiled-coil domain containing 110)
- SCNN1A (sodium channel epithelial 1 subunit alpha)
- SLC2A3 (solute carrier family 2 member 3)
- PLEKHF2 (pleckstrin homology and FYVE domain containing 2)
- ROR1 (ROR family WNT receptor 1)
- TYK2 (tyrosine kinase 2)
- ZNF385B (zinc finger protein 385B)
- TGFBR1 (transforming growth factor beta receptor 1)
- PALM3 (paralemmin 3)
- BRD3 (bromodomain containing 3)
- TBX3 (T-box transcription factor 3)
- MEST (mesoderm specific transcript)
- DMTF1 (cyclin D binding myb like transcription factor 1)
- LIX1L (limb and CNS expressed 1 like)
- ZDBF2 (zinc finger DBF-type containing 2)
- ZNF580 (zinc finger protein 580)
- TCEA2 (transcription elongation factor A2)
- PHKG2 (phosphorylase kinase catalytic subunit gamma 2)
- ZNF275 (zinc finger protein 275)
- ANKRD22 (ankyrin repeat domain 22)
- HELQ (helicase, POLQ like)
- TTYH3 (tweety family member 3)
- SLC3A2 (solute carrier family 3 member 2)
- GMIP (GEM interacting protein)
- ZNF524 (zinc finger protein 524)
- EPOP (elongin BC and polycomb repressive complex 2 associated protein)
- ATIC (5-aminoimidazole-4-carboxamide ribonucleotide formyltransferase/IMP cyclohydrolase)
- ABCA3 (ATP binding cassette subfamily A member 3)
- ADAMTS7 (ADAM metallopeptidase with thrombospondin type 1 motif 7)
- PRMT8 (protein arginine methyltransferase 8)
- ASTE1 (asteroid structure-specific endonuclease 1)
- JPT1 (Jupiter microtubule associated homolog 1)
- KLHL23 (kelch like family member 23)
- MITD1 (microtubule interacting and trafficking domain containing 1)
- PTPN3 (protein tyrosine phosphatase non-receptor type 3)
- FADS1 (fatty acid desaturase 1)
- ZDHHC21 (zDHHC palmitoyltransferase 21)
- CCDC138 (coiled-coil domain containing 138)
- TTLL4 (tubulin tyrosine ligase like 4)
- PPP2R3A (protein phosphatase 2 regulatory subunit B''alpha)
- MSMO1 (methylsterol monooxygenase 1)
- TSN (translin)
- ZNRF1 (zinc and ring finger 1)
- LEPROTL1 (leptin receptor overlapping transcript like 1)
- KLHL29 (kelch like family member 29)
- TFAP4 (transcription factor AP-4)
- SLC35A3 (solute carrier family 35 member A3)
- GSR (glutathione-disulfide reductase)
- IL6ST (interleukin 6 cytokine family signal transducer)
- CLGN (calmegin)
- MSX2 (msh homeobox 2)
- NHSL1 (NHS like 1)
- ABHD17B (abhydrolase domain containing 17B, depalmitoylase)
- PCNX3 (pecanex 3)
- ARID5B (AT-rich interaction domain 5B)
- CTSB (cathepsin B)
- BBS9 (Bardet-Biedl syndrome 9)
- PCBD2 (pterin-4 alpha-carbinolamine dehydratase 2)
- PPP1R15B (protein phosphatase 1 regulatory subunit 15B)
- PDE4A (phosphodiesterase 4A)
- SELENBP1 (selenium binding protein 1)
- SDF2 (stromal cell derived factor 2)
- TXN2 (thioredoxin 2)
- TSC22D2 (TSC22 domain family member 2)
- ZBTB39 (zinc finger and BTB domain containing 39)
- PDE4B (phosphodiesterase 4B)
- PDRG1 (p53 and DNA damage regulated 1)
- EPB41L1 (erythrocyte membrane protein band 4.1 like 1)
- PTTG1IP (PTTG1 interacting protein)
- AGAP1 (ArfGAP with GTPase domain, ankyrin repeat and PH domain 1)
- AXIN2 (axin 2)
- DCBLD1 (discoidin, CUB and LCCL domain containing 1)
- DEGS1 (delta 4-desaturase, sphingolipid 1)
